Organism: Homo sapiens
Source: Harmonizome dataset GEO Signatures of Differentially Expressed Genes for Viral Infections
Set type: virus perturbation
Association: gene-virus associations by differential expression of gene following viral infection
Measurement: gene expression by microarray

Increased expression (300):
IBA57, SUMF2, MTG1, MRPS6, INSC, ASIP, STK3, DARS1, NAPEPLD, APOA1, SNX8, MR1, INS, HOXD8, RIMS3, RPL35, NUBPL, NEUROG2, DCT, RALB, HECW1, PROX1, PGM3, ZMYM1, TESMIN,
ZC3H14, GTF3A, ETFDH, TMED10, GJA5, TIMM17B, MAS1, RAB2A, MRPL50, VCP, MRI1, DPH3, LCORL, MAGEB16, RAPH1, IL36R, IRGQ, ARHGAP36, RPS25, LBP, EXTL2, ANO3, NPM1, ANGPTL3, FAM131C,
IGF2R, DMBT1, TMEM147, RBBP5, ZNF420, PLA2G15, BIVM, GSC, SF3B5, SLITRK1, UBE2Q2, NPFFR2, CADM3, ERLIN1, ZNF25, GET4, CUEDC2, TFAP2B, AP2A2, MTRES1, NRK, GTF2H4, IMMT, TRAPPC3, ZNF558,
PHB1, VAPA, ZFPL1, C6orf89, RCC1L, RPS19, ADGRB3, TMEM202, DUSP19, KLK11, POMT1, MRPL11, TP63, CEACAM18, RPN1, MEP1B, METTL15, SERPINB12, RET, PDE6D, KL, TTC19, SLC22A25, ST8SIA6, KCNK6,
KRTCAP2, SNX16, DEDD, CCDC138, SPMAP2, RAB3B, ST13, CCDC22, ASCL3, CYP2U1, KLHDC10, CCDC127, WBP2NL, ATP5MC2, SUMO3, CLU, ALG9, HSPB8, LIPN, SHC1, EOGT, EIF2B5, CALN1, MYF5, WFS1,
NUMBL, OR5AK2, PRG3, SFR1, CD2AP, ESRP1, CDH7, TMT1B, SGMS2, TIRAP, SCOC, KRTAP24-1, TUFM, FAF1, BCS1L, GOLPH3L, SEPTIN12, HDAC9, REG4, ABHD12, ST18, MSX2, OR4C16, RALA, ARMC2,
TMEM87B, TBC1D5, NUDT8, RPL15, RPL24, ACADL, LMLN, TMCO2, POLD4, AP2M1, MRTFB, ANO4, TLCD3A, OR10G2, ZNF787, ADAMTSL4, ERCC1, ZBTB6, MEA1, ST14, CCT4, OR6K6, ACY1, EIF2D, GATC,
ETFA, SGF29, EPHB2, LIN7C, MRPL48, NR0B2, GALK1, IL1RAP, FCRL6, GPRIN1, SNAPC2, ZDHHC6, DAGLB, PDZD11, GTF2A2, MORN4, MYO7A, ATG4B, KLHDC4, YIF1A, IGFBP4, POLDIP2, RAB3GAP2, CD14, BTN1A1,
PRDM5, PDHA1, KIF3A, AKR1C4, BICD1, OR4N2, ARMH2, RFK, OR8J3, PEMT, RAB11FIP5, DVL3, TBXT, LRRTM1, TSPAN9, BTN2A2, RPL18, DNAAF10, SHCBP1L, EPHA4, SYNPR, TMEM214, MRPS5, OPHN1, PDZD4,
RPS2, DCLRE1A, PIP, GRM4, ANXA3, TGFBR1, FBXO28, FAR1, DIMT1, CLDN16, TGFBR2, RAB13, OTUD6B, HLA-DRA, VSIG1, IPO11, POLK, TBX15, FASTK, COQ6, CUL1, FUCA1, OPTC, CFDP1, USP9Y,
CCDC88A, CNIH4, TMEM43, MSH4, DDX20, ZIC5, TAS2R1, MECR, CLPTM1, STXBP5L, LIPT2, FOLR2, KRAS, SPINK1, C16orf90, JTB, MRPS7, PRR22, ABHD11, NTSR2, UAP1L1, DHDDS, TMEM201, MYADM, TRIM31,
SLK, TXNDC11, ARL6, UGT2A1, MRPL35, SSX2IP, CSMD1, RHEB, ZMPSTE24, VPS8, LCN10, MED29, SELENOM, SANBR, EIF1AY, PTER, ABHD16B, THAP4, OR8B4, ST7, MYO7B, KRTAP1-3, CHRDL2, MRPL17, TPH2

Decreased expression (300):
PPP6R1, CHERP, PCDH15, ELK1, TUT4, RAPGEF6, IL9R, TRIM10, CCRL2, MTREX, MTA3, EML3, ATRX, RFX1, DGKA, WDR25, GTPBP2, DRD5, AIP, FNBP4, THSD7B, ARHGEF1, UVRAG, EP400, VPS13B,
TYR, CYRIA, CA12, NDFIP1, ZC3H11D, CD1D, AKR1D1, PARP4, WFIKKN2, CELF2, TH, AVEN, HOXB1, CAPZA3, MON1B, TAF4, HEMGN, ESCO1, ZNF628, N4BP2, POLR3B, FZD10, STXBP5, KDM5A, TPST2,
BAIAP3, SFMBT2, MOG, NSMAF, GABPB2, SIDT2, KCTD18, ZNF280B, FKBP15, TMEM86B, CYP3A5, TLN1, SYCP3, CD82, PPP4R3A, SLC6A19, RNF113A, RABGAP1, CLP1, ZNF513, PDE11A, IQGAP1, NEIL2, CNGA1, THRAP3,
SPMIP5, ANKRD7, ADAM20, GRB2, DMRTA2, FBXL21P, SLC4A1, ITPK1, SP4, HLTF, RAD1, DUSP28, TMEM67, ITIH6, LRFN5, MAPK1, TRPC4AP, SYCN, PROK1, KRT6B, PRMT9, PPIL2, TRIM56, CCNQ, PDE1C,
DCAF5, NFATC3, CYTIP, GNAS, CWC15, MTMR14, RAB3GAP1, FBXO33, STAT5B, RPGRIP1, NRIP1, TMEM229A, DLX4, B3GAT1, TTLL8, RSPO2, CRB1, TKTL2, PSMF1, KEL, ARFGEF1, ANXA6, SPATA16, BLTP1, OR5K1,
CLTA, SEZ6, FRMPD1, IKZF2, NANOS1, LOC101928761, CARNS1, ATG4D, KCNH6, GLTP, SETX, PPP3CB, PRPF18, RBM27, FBXO44, OVCA2, WHAMM, COLQ, ANKRD44, ZNF541, OR4S2, HAAO, TSPOAP1, OR51B4, HABP2,
OR10V1, NPFFR1, HDHD5, ANKRD11, PAX6, CCDC172, LRRTM3, C17orf100, MPPE1, NTM, DFFB, NXPE3, TNIK, FGF13, TAF7, SYTL1, CNOT6L, TNFSF10, ELMO1, SGSM2, MAST3, DRAXIN, ARF3, SLC10A1, NONO,
SLC2A3, SLC29A4, PPP2R5E, S100PBP, AKNAD1, OTOS, SPG11, LMO4, CLN3, TMEM150C, QTGAL, PRDM1, GPR149, KRTAP26-1, SIRT7, PRRC2C, DHRSX, PGGT1B, KAT2B, TRAPPC8, STK4, PIP4K2B, LYSMD2, C3orf18, RTF1,
IDO2, MYH15, BCOR, IL16, IL15, ZMIZ2, CD209, OS9, TSPAN33, GRIA4, DMBX1, PDPR, PTH2, OR5H15, ZFAND4, CFAP97D1, AP3M2, ATG9B, KHDC4, GJA3, LRRC47, RFX7, ENAM, NUMA1, CACNA1E,
GPR62, CORO1B, CD70, LEF1, CATSPERB, CDK9, C8orf33, GRM7, AANAT, RRAGB, OR52E4, RNF138, KCNG3, ATP6V1F, NHLH2, AAK1, FBN2, AGFG2, RPS6KA1, SORCS3, SLC12A1, CACNB4, TMC6, GARIN5B, MRTFA,
ASAH2, AFTPH, PRPH2, BRWD3, HSD17B2, G6PC2, OXTR, MSH3, SUB1, CHM, DCC, CDK12, KHNYN, LRRC61, KRT12, ENTREP3, NDST1, DHX36, NGLY1, WDR64, C10orf120, C16orf78, LRBA, MAML3, NFKB1,
TRPA1, DCAF12, SULT4A1, RP1L1, B3GALT1, SLC43A2, ORC4, TAFA2, SYN3, CDC5L, MYCBP2, JARID2, DNTTIP1, PTPRH, OXCT1, CRBN, KCNQ5, HS3ST4, KCTD4, EHD3, DGAT1, NEMP2, GPR33, ZNF654, C5orf47

Set: SARS-CoV MA15_Day4-PFU-10^5_None_GSE50000
Study: GSE50000
Link: http://www.ncbi.nlm.nih.gov/geo/query/acc.cgi?acc=GSE50000
